Gene list: CPC016 HT29 6H-amodiaquin dihydrochloride dihydrate-10.0
Species: Homo sapiens
Database: Enrichr library LINCS L1000 Chem Pert
Set type: genes differentially expressed after treatment with a drug or compound
Resource: https://clue.io/

Up-regulated or higher (14):
ACHE, AHCYL2, ANXA2P1, ARHGAP19, ARHGAP22, CACNA1D, CTRB2, DHRS12, EMG1, FBXO21, PHGDH, PLCB3, TBXA2R, TM4SF1

Down-regulated or lower (20):
- AFF1 (ALF transcription elongation factor 1)
- AP1M2 (adaptor related protein complex 1 subunit mu 2)
- B9D2 (B9 domain containing 2)
- CCDC92 (coiled-coil domain containing 92)
- CEP72 (centrosomal protein 72)
- DHRS2 (dehydrogenase/reductase 2)
- DNAJC4 (DnaJ heat shock protein family (Hsp40) member C4)
- DPYD (dihydropyrimidine dehydrogenase)
- DRD3 (dopamine receptor D3)
- GAR1 (GAR1 ribonucleoprotein)
- HLTF (helicase like transcription factor)
- ID3 (inhibitor of DNA binding 3)
- ID4 (inhibitor of DNA binding 4)
- IFT81 (intraflagellar transport 81)
- IGL (immunoglobulin lambda locus)
- LILRB3 (leukocyte immunoglobulin like receptor B3)
- LMX1B (LIM homeobox transcription factor 1 beta)
- PSMC6 (proteasome 26S subunit, ATPase 6)
- RAB27A (RAB27A, member RAS oncogene family)
- TMCO1 (transmembrane and coiled-coil domains 1)
